Organism: Chlorocebus sabaeus
Source: BioGRID ORCS
Library: CRISPRn subpool library (CP1564) (Wilen, 2020) (CRISPRn, knockout, Cas9-v2)
Format: Pool, positive and negative selection
Genes scored: 729
Analysis: Delta Z scores
Hit criterion: Score.1 (Z-score) > 2.17 OR Score.1 (Z-score) < -2.17
Study: Wei J (2020), PMID 33147444

Hits (297):
FDFT1, PI4KB, ELMO2, UROD, ZBTB14, TAF5L, P2RX5-TAX1BP3, EMC6, PPP1R8, PIGH, EMC3, CHD7, PIGA, PIGP, PGAP2, PIGV, PIGB, ZC3H15, PIGC, CRKL, NMT1, ONE_INTERGENIC_SITE_17, DPM1, EMC7, NXN,
ZNF347, MRPL38, PARP4, TBC1D9B, TOPORS, GEMIN8, RHOA, OR2A12, ELL, STK11, LEKR1, LOC112268131, TMPRSS2, TGIF2, RANBP1, CHST4, NO_SITE_16, CPSF4, XRCC2, PDCL3P7, PDCL3P2, PDCL3P1, ASB7, ORC2, PPIP5K1P1-CATSPER2,
CATSPER2P1, CATSPER2, DDX1, CABIN1, SKP1, URM1, SENP8, SMURF1, BMP4, CHRD, KDM6A, METTL16, AP2M1, FDPS, GTF3C4, EIF3CL, EIF3C, MED16, MRPL17, LOC100419620, ACVR1C, GTF2H2B, PCGF2, ELP1, SSBP1,
WRAP73, TARDBPP1, PALS1, AAGAB, MRPL45, CAB39L, PPP2R1B, UBE2H, MATR3, ANKRD49, ERCC3, DDX42, INACTIVE_4T_6, PDCL3, ORC5, H2AZ1, STRADA, KDM1A, UBE2Q1, NSMCE2, OSGEP, MRPS7, ELP2, PHC2, MRPL34,
NGRN, TMX3, HSPA14, MRPL37, STN1, PMVK, TOMM20, ARHGAP17, PKMYT1, ONE_INTERGENIC_SITE_45, LEO1, NODAL, BOD1L1, COASY, GTF2H2, USP34, RAD50, NO_SITE_7, SMARCC2, INACTIVE_5T_3, HSD17B10, MRPL11P2, LOC107984655, NUP133, SLC4A4,
DDX28, NO_SITE_12, ADSL, MRPL3, SGO1, MRPL13, CAD, MRPL19, TPI1P1, GATB, ORC6, CMTR1, ADAT2, NARS2, OTOL1, NO_SITE_2, TIMM10, SMC5, PGGT1B, LOC103230584, AASDHPPT, WRAP53, GMPS, MRPS6, PPIL1,
CCNL1, ZNF250, LAGE3, FNTB, TFDP1, GLMN, SLC25A26, CTU2, DPP4, LARS2, TUFM, PYROXD1, GTF2H2C, TRMT61A, MRPS25, EARS2, POTENTIALLY_ACTIVE_2, RBM10, VARS2, FEN1, MRPL16, IDI2-AS1, MTG1, DERPC, MRPS33,
SMG5, RBX1, ALG1, KLHDC3, SRSF7, GTF3C3, HEMK2, RTF2, ELP3, AARS2, GTF2H3, PPP2CA, DAP3, RPIA, FARS2, ZMYM2, SKIC2, SIK1B, SIK1, HARS2, PRDX1, INACTIVE_5T_2, RNASEH2B, MRPS16, RPEL1,
TUBE1, WDR82, ARL2-SNX15, ARL2, MRPL21, CDIPT, SP1, MRPL30, NSMCE1, MRPS30, DPAGT1, MOCS3, IDI1, SMAD6, MTG2, NO_SITE_3, HSCB, MRPL11, GEMIN2, TEDC1, TRMT6, TSFM, TWNK, SARS2, XRCC3,
VRK1, TSR3, NIPA2, RPS11, LOC103247084, NUDCD3, PFDN5, MRE11, YRDC, PARS2, MYC, RPS6KB1, MRPS34, KMT2D, SMARCA4, NSMCE3, PSME3, DCPS, MRPS18A, MRPS12, CCNH, MRPL22, MRPS11, RARS2, DOLK,
VEZT, INTS10, RPUSD4, DTYMK, MMS19, RPS21, CAB39, MRPL47, TPI1, KAT14, CTU1, TAF13, YARS2, GGPS1, TARDBP, MRPL2, ACTR6, CDK7, TKT, WDR55, MRPL57, ACTL6A, ELP6, DARS2, PIAS1,
G6PD, CDS2, ATG4B, POP5, ELP5, SMARCB1, ICE1, MVD, FH, NSMCE4A, TFRC, XPO5, ERCC2, RPE, VPS13D, PGM3, RB1CC1, SNRNP40, ATG7, EIF2AK4, ATG10, ATG3

Screen: Increased/decreased resistance to virus in Vero-E6|VERO C1008, Virus: Picornavirus EMCV 0.1 MOI
The viral screen identified genes that confer resistance (pro-viral) or sensitization (anti-viral) when targeted by sgRNAs, with a minimum FDR of 0.03 for non-targeting controls. These are indicated by a positive Z-score for enrichment (pro-viral genes knocked out) or depletion (anti-viral genes knocked out), respectively.
Cells: Vero-E6|VERO C1008 (African green monkey kidney cell line)
Setup: Virus Exposure, 7 Days, Virus: Picornavirus EMCV 0.1 MOI
Phenotype: response to virus
